Gene list: CPC011 VCAP 6H-orlistat-10.0
Species: Homo sapiens
Database: Enrichr library LINCS L1000 Chem Pert
Set type: genes differentially expressed after treatment with a drug or compound
Resource: https://clue.io/

Up-regulated or higher (32):
- ABL1 (ABL proto-oncogene 1, non-receptor tyrosine kinase)
- ACAA2 (acetyl-CoA acyltransferase 2)
- ALMS1 (ALMS1 centrosome and basal body associated protein)
- ARHGAP28 (Rho GTPase activating protein 28)
- ASB8 (ankyrin repeat and SOCS box containing 8)
- ATP2B3 (ATPase plasma membrane Ca2+ transporting 3)
- BATF (basic leucine zipper ATF-like transcription factor)
- BLTP1 (bridge-like lipid transfer protein family member 1)
- BNIP3 (BCL2 interacting protein 3)
- BTD (biotinidase)
- CA12 (carbonic anhydrase 12)
- CBFA2T2 (CBFA2/RUNX1 partner transcriptional co-repressor 2)
- CFAP45 (cilia and flagella associated protein 45)
- CIZ1 (CDKN1A interacting zinc finger protein 1)
- CLTA (clathrin light chain A)
- COPZ1 (coat protein complex I subunit zeta 1)
- CRTAP (cartilage associated protein)
- DCAF11 (DDB1 and CUL4 associated factor 11)
- DSG2 (desmoglein 2)
- EP400 (E1A binding protein p400)
- FAH (fumarylacetoacetate hydrolase)
- GRM5 (glutamate metabotropic receptor 5)
- HSPG2 (heparan sulfate proteoglycan 2)
- ITGA8 (integrin subunit alpha 8)
- KIR3DL1 (killer cell immunoglobulin like receptor, three Ig domains and long cytoplasmic tail 1)
- NAXD (NAD(P)HX dehydratase)
- NOTCH1 (notch receptor 1)
- NOX1 (NADPH oxidase 1)
- NR4A3 (nuclear receptor subfamily 4 group A member 3)
- PRDM5 (PR/SET domain 5)
- TAF4 (TATA-box binding protein associated factor 4)
- TANC2 (tetratricopeptide repeat, ankyrin repeat and coiled-coil containing 2)

Down-regulated or lower (13):
- ACSL5 (acyl-CoA synthetase long chain family member 5)
- AKAP13 (A-kinase anchoring protein 13)
- ANGPT2 (angiopoietin 2)
- ARMH3 (armadillo like helical domain containing 3)
- BAIAP3 (BAI1 associated protein 3)
- CBX8 (chromobox 8)
- IFNA2 (interferon alpha 2)
- JADE2 (jade family PHD finger 2)
- LHCGR (luteinizing hormone/choriogonadotropin receptor)
- PLCB3 (phospholipase C beta 3)
- PPP2R5D (protein phosphatase 2 regulatory subunit B'delta)
- SMARCA4 (SWI/SNF related BAF chromatin remodeling complex subunit ATPase 4)
- SMNDC1 (survival motor neuron domain containing 1)
